Gene set: LJP006 PC3 24H-KIN001-043-10
Species: Homo sapiens
Database: Enrichr library LINCS L1000 Chem Pert
Set type: genes differentially expressed after treatment with a drug or compound
Resource: https://clue.io/

Up-regulated or higher (106):
- ASNS (asparagine synthetase (glutamine-hydrolyzing))
- MTHFD2 (methylenetetrahydrofolate dehydrogenase (NADP+ dependent) 2, methenyltetrahydrofolate cyclohydrolase)
- CCPG1 (cell cycle progression 1)
- ABCG1 (ATP binding cassette subfamily G member 1)
- CTH (cystathionine gamma-lyase)
- TSC22D3 (TSC22 domain family member 3)
- DDIT4 (DNA damage inducible transcript 4)
- NUPR1 (nuclear protein 1, transcriptional regulator)
- ASS1 (argininosuccinate synthase 1)
- EIF4B (eukaryotic translation initiation factor 4B)
- NELL2 (neural EGFL like 2)
- PSPH (phosphoserine phosphatase)
- ERP29 (endoplasmic reticulum protein 29)
- SLC1A4 (solute carrier family 1 member 4)
- HSPA13 (heat shock protein family A (Hsp70) member 13)
- CHAC1 (ChaC glutathione specific gamma-glutamylcyclotransferase 1)
- TIPARP (TCDD inducible poly(ADP-ribose) polymerase)
- SARS1 (seryl-tRNA synthetase 1)
- CFB (complement factor B)
- INSIG1 (insulin induced gene 1)
- BST2 (bone marrow stromal cell antigen 2)
- ATF4 (activating transcription factor 4)
- RYBP (RING1 and YY1 binding protein)
- REG1A (regenerating family member 1 alpha)
- PTGS2 (prostaglandin-endoperoxide synthase 2)
- SLC7A1 (solute carrier family 7 member 1)
- SLC39A14 (solute carrier family 39 member 14)
- RRAGD (Ras related GTP binding D)
- XBP1 (X-box binding protein 1)
- FKBP11 (FKBP prolyl isomerase 11)
- MYLK (myosin light chain kinase)
- GFPT1 (glutamine--fructose-6-phosphate transaminase 1)
- MYCN (MYCN proto-oncogene, bHLH transcription factor)
- CBS (cystathionine beta-synthase)
- NRN1 (neuritin 1)
- MAB21L2 (mab-21 like 2)
- SLC2A3 (solute carrier family 2 member 3)
- XPOT (exportin for tRNA)
- FAT1 (FAT atypical cadherin 1)
- RGS1 (regulator of G protein signaling 1)
- IFRD1 (interferon related developmental regulator 1)
- YARS1 (tyrosyl-tRNA synthetase 1)
- GUCY1B1 (guanylate cyclase 1 soluble subunit beta 1)
- ANKRD13C-DT (ANKRD13C divergent transcript)
- WARS1 (tryptophanyl-tRNA synthetase 1)
- PIP5K1B (phosphatidylinositol-4-phosphate 5-kinase type 1 beta)
- IFITM1 (interferon induced transmembrane protein 1)
- PMAIP1 (phorbol-12-myristate-13-acetate-induced protein 1)
- MEF2C (myocyte enhancer factor 2C)
- OGT (O-linked N-acetylglucosamine (GlcNAc) transferase)
- DNAJB9 (DnaJ heat shock protein family (Hsp40) member B9)
- GLUL (glutamate-ammonia ligase)
- BMP4 (bone morphogenetic protein 4)
- TDO2 (tryptophan 2,3-dioxygenase)
- SLC3A2 (solute carrier family 3 member 2)
- PDE4DIP (phosphodiesterase 4D interacting protein)
- PCK2 (phosphoenolpyruvate carboxykinase 2, mitochondrial)
- ARL4C (ARF like GTPase 4C)
- NFIL3 (nuclear factor, interleukin 3 regulated)
- DYRK3 (dual specificity tyrosine phosphorylation regulated kinase 3)
- OSBPL1A (oxysterol binding protein like 1A)
- NIBAN1 (niban apoptosis regulator 1)
- SHMT2 (serine hydroxymethyltransferase 2)
- PIK3C2B (phosphatidylinositol-4-phosphate 3-kinase catalytic subunit type 2 beta)
- ATF3 (activating transcription factor 3)
- SLC7A11 (solute carrier family 7 member 11)
- TARS1 (threonyl-tRNA synthetase 1)
- STC2 (stanniocalcin 2)
- GALNT12 (polypeptide N-acetylgalactosaminyltransferase 12)
- MARS1 (methionyl-tRNA synthetase 1)
- ARHGEF2 (Rho/Rac guanine nucleotide exchange factor 2)
- ACTG2 (actin gamma 2, smooth muscle)
- ARHGAP32 (Rho GTPase activating protein 32)
- PHGDH (phosphoglycerate dehydrogenase)
- DDIT3 (DNA damage inducible transcript 3)
- ARG2 (arginase 2)
- RCBTB2 (RCC1 and BTB domain containing protein 2)
- CDKN1A (cyclin dependent kinase inhibitor 1A)
- PTN (pleiotrophin)
- ERAP2 (endoplasmic reticulum aminopeptidase 2)
- SOX4 (SRY-box transcription factor 4)
- IFI27 (interferon alpha inducible protein 27)
- FGFR2 (fibroblast growth factor receptor 2)
- FUCA1 (alpha-L-fucosidase 1)
- AARS1 (alanyl-tRNA synthetase 1)
- C14orf132 (chromosome 14 open reading frame 132)
- CREB3L2 (cAMP responsive element binding protein 3 like 2)
- PIK3R1 (phosphoinositide-3-kinase regulatory subunit 1)
- APOLD1 (apolipoprotein L domain containing 1)
- SLC7A5 (solute carrier family 7 member 5)
- GDF15 (growth differentiation factor 15)
- TRAM1 (translocation associated membrane protein 1)
- SELL (selectin L)
- TPP1 (tripeptidyl peptidase 1)
- EIF2S3 (eukaryotic translation initiation factor 2 subunit gamma)
- AKR1A1 (aldo-keto reductase family 1 member A1)
- CEBPG (CCAAT enhancer binding protein gamma)
- GARS1 (glycyl-tRNA synthetase 1)
- SLC7A8 (solute carrier family 7 member 8)
- PSAT1 (phosphoserine aminotransferase 1)
- CD163 (CD163 molecule)
- IQGAP2 (IQ motif containing GTPase activating protein 2)
- HERPUD1 (homocysteine inducible ER protein with ubiquitin like domain 1)
- CARS1 (cysteinyl-tRNA synthetase 1)
- LARP6 (La ribonucleoprotein 6, translational regulator)
- LAMP3 (lysosome associated membrane protein 3)

Down-regulated or lower (73):
- ACSL3 (acyl-CoA synthetase long chain family member 3)
- AKAP7 (A-kinase anchoring protein 7)
- ALCAM (activated leukocyte cell adhesion molecule)
- ALDH1A3 (aldehyde dehydrogenase 1 family member A3)
- BASP1 (brain abundant membrane attached signal protein 1)
- CCN1 (cellular communication network factor 1)
- CCN2 (cellular communication network factor 2)
- CCNA2 (cyclin A2)
- CDC42EP4 (CDC42 effector protein 4)
- CRYBG1 (crystallin beta-gamma domain containing 1)
- CX3CR1 (C-X3-C motif chemokine receptor 1)
- DLGAP5 (DLG associated protein 5)
- DUSP4 (dual specificity phosphatase 4)
- DUSP6 (dual specificity phosphatase 6)
- EIF5A (eukaryotic translation initiation factor 5A)
- EMP1 (epithelial membrane protein 1)
- FABP7 (fatty acid binding protein 7)
- FBP1 (fructose-bisphosphatase 1)
- FSTL1 (follistatin like 1)
- GATA2 (GATA binding protein 2)
- GATA3 (GATA binding protein 3)
- GINS2 (GINS complex subunit 2)
- GMNN (geminin DNA replication inhibitor)
- HES1 (hes family bHLH transcription factor 1)
- HOPX (HOP homeobox)
- IARS2 (isoleucyl-tRNA synthetase 2, mitochondrial)
- ID4 (inhibitor of DNA binding 4)
- IDI1 (isopentenyl-diphosphate delta isomerase 1)
- IGFBP3 (insulin like growth factor binding protein 3)
- IGFBP7 (insulin like growth factor binding protein 7)
- IL1B (interleukin 1 beta)
- INHBA (inhibin subunit beta A)
- IRS2 (insulin receptor substrate 2)
- ITGB6 (integrin subunit beta 6)
- JAG1 (jagged canonical Notch ligand 1)
- JPT1 (Jupiter microtubule associated homolog 1)
- KRT6B (keratin 6B)
- KRT7 (keratin 7)
- LGR4 (leucine rich repeat containing G protein-coupled receptor 4)
- MARCKS (myristoylated alanine rich protein kinase C substrate)
- MSMB (microseminoprotein beta)
- MT1X (metallothionein 1X)
- MT2A (metallothionein 2A)
- MYOF (myoferlin)
- NCAPD2 (non-SMC condensin I complex subunit D2)
- NEDD9 (neural precursor cell expressed, developmentally down-regulated 9)
- NOTCH2 (notch receptor 2)
- NR2F1 (nuclear receptor subfamily 2 group F member 1)
- NR2F2 (nuclear receptor subfamily 2 group F member 2)
- PDGFRA (platelet derived growth factor receptor alpha)
- PHLDA2 (pleckstrin homology like domain family A member 2)
- PLAT (plasminogen activator, tissue type)
- PLIN2 (perilipin 2)
- PLK1 (polo like kinase 1)
- PLPP3 (phospholipid phosphatase 3)
- RDX (radixin)
- RGS2 (regulator of G protein signaling 2)
- RRP15 (ribosomal RNA processing 15 homolog)
- SEMA3C (semaphorin 3C)
- SERPINB2 (serpin family B member 2)
- SERPINB7 (serpin family B member 7)
- SMAD3 (SMAD family member 3)
- SPARC (secreted protein acidic and cysteine rich)
- SPDEF (SAM pointed domain containing ETS transcription factor)
- SPON1 (spondin 1)
- SPTSSA (serine palmitoyltransferase small subunit A)
- TACSTD2 (tumor associated calcium signal transducer 2)
- TF (transferrin)
- TM4SF1 (transmembrane 4 L six family member 1)
- TUBB2A (tubulin beta 2A class IIa)
- TXNDC9 (thioredoxin domain containing 9)
- WNT5A (Wnt family member 5A)
- ZNF185 (zinc finger protein 185 with LIM domain)
